Gene list: Genes Up-Regulated In Nortriptyline Treated STHdhQ111 Vs Control GSE129143
Species: Mus musculus
Database: Enrichr library HDSigDB Mouse 2021
Study: GSE129143
Set type: gene signatures collected for Huntington's disease research
Resource: https://www.hdinhd.org/

Genes (24):
Btg1, Cdc26, Eola1, Hnrnpa1, Hnrnpa3, Hnrnpd, Hoxb8, Il1rn, Kcnq1ot1, Luc7l3, Mphosph8, Mterf4, Naa16, Nsrp1, Pcdhgc4, Ripk2, Rpl10a, Safb2, Smarce1, St3gal6, Stambpl1, Svbp, Tap1, Tcf7l2
